SAMD4A
Homo sapiens, Harmonizome dataset LINCS L1000 CMAP CRISPR Knockout Consensus Signatures

sterile alpha motif domain containing 4A. Sterile alpha motifs (SAMs) in proteins such as SAMD4A are part of an RNA-binding domain that functions as a posttranscriptional regulator by binding to an RNA sequence motif known as the Smaug recognition element, which was named after the Drosophila Smaug protein (Baez and Boccaccio, 2005 [PubMed 16221671]).[supplied by OMIM, Mar 2008] (NCBI Entrez Gene Database, 23034)

Link: https://ncbi.nlm.nih.gov/gene/23034
Set type: gene perturbation
Association: gene-gene associations by differential expression of gene A following perturbation of gene B
Measurement: gene expression by L1000 assay

Increased expression (249):
TNFSF10, CXCL8, CA2, RELB, CEMIP, TPM4, KLK10, RGCC, ATF3, TM4SF1, ANXA1, ISG20, ITM2C, SORL1, MXI1, ZDHHC6, PUF60, F2RL1, CD200, H2AC6, PGAM1, FCGBP, ID3, GBP2, REEP5,
NAT1, EIF5, SLPI, EVI2A, ADD3, LAMC2, PI3, BTG3, MRPL18, PMAIP1, POPDC3, PDE4B, MAGEA3, SPRR3, CEACAM1, IFIT1, CXCL10, HSPA6, GAB2, SLC2A5, RAB32, CASP10, MYOF, CX3CL1, DOK5,
HOXB7, BHLHE41, HSP90AA1, RTP4, KRT14, DNMT3A, GRAMD2B, ZBED2, CDKN1A, MUC16, FABP7, H2BC5, ABCG2, AUTS2, KRT17, RCAN1, CHMP2B, KLF6, CRIP1, DUSP11, EMP1, C21orf91, ATP6V1C1, AKR1C3, EGR1,
ALOX5AP, MAL, CTTN, TGFBR2, TFRC, DNAJA1, MPO, E2F5, PEX2, BPGM, SERPINB1, TRAM1, SCGB2A1, ABLIM1, HACD3, MMP12, BIK, IL15, MYB, TMPRSS4, PELI1, DLK1, FOXG1, FXYD5, DEPTOR,
ATP5F1C, FGFBP1, FERMT1, GADD45A, SLC2A1, GCNT3, STON1, ANXA3, SLC7A7, MMP10, KRT13, DAZAP2, GPA33, RBM34, SIRT3, LMBRD1, ETHE1, IFI44L, MAGEA4, HSPA1A, RALB, SLC12A2, PTHLH, KRT15, RUNX3,
IFI44, LAPTM4B, PMP2, AZIN1, SELENOT, MET, CNOT4, PEA15, KRT5, SAMD9, RNF125, EDN3, ZNF395, TGFB2, FEZ1, RPP38, IL1RAP, GPM6B, IKBKE, HOXD1, IFIT3, TCP1, GSTP1, CHMP5, ESRP1,
RHOB, CTSS, ELL2, TRIM29, PPA1, CLCA4, GHITM, DSG3, RIDA, MALL, GPRC5A, SNX11, COPS5, PGF, EIF3H, TIMP2, SET, PDCD10, KLK7, RGS3, FOXO1, DNAJB9, FOLR1, CEACAM7, CTSZ,
SH3GLB1, XIC, PRKCH, IRF4, HSPA8, CD9, PPP1R16B, HEY1, CREM, KRT7, HMOX1, NLRP2, PRSS23, TANK, CLIC5, SPINT2, GNA13, EBNA1BP2, ATG5, SGCE, BEX4, CRABP2, MRPL19, CCN2, KLK6,
HSPD1, RCBTB2, KRT23, LGALS13, IL1R2, CRK, MARCKS, CCNA2, TP53I3, CLDND1, SULF1, YIPF5, EZR, CDA, IFNGR1, RNF14, EXOC5, OAS2, RTCA, KLF4, ASS1, NCK1, CYB5R4, SCGB1D2, CX3CR1,
BST1, ADORA2B, PNO1, LY6D, SNAI2, TCEA1, CLDN10, UCHL1, ARL14, YWHAZ, S100A9, MX1, IFI27, YWHAQ, WAC, BMP7, CHMP1B, S100A10, PLAU, HLA-B, MRPL13, GASK1B, BAALC, SH3TC1

Decreased expression (249):
DEGS1, USP7, CHRDL1, ADH1B, CYP1B1, FASN, CXCL14, NPY1R, TSPYL5, AKR7A2, CD36, DNAJA3, SYNGR3, SIDT2, RPS4Y1, NPY, UBE2S, ACSL1, MAOA, HSD11B1, LYZ, RAPSN, FADS1, SERPINF1, ACADVL,
KCND3, NFATC3, TM7SF2, TOX3, PPP1R1A, HMG20B, TUBA1A, DVL1, TMEM158, TBC1D9, KDM5D, EFNB2, PGC, SH3BGRL, CCL19, SLC3A1, CPS1, P4HB, HMGB3, DCXR, CST3, REG3A, CDC20, SMTN, NSDHL,
ARHGAP6, TPSAB1, PLA2G7, C1R, TMSB15A, TRPM4, SPON2, CROCCP2, KANK2, EML3, G0S2, DES, OLFM1, NEFH, REEP1, SUCO, SRPX, GSE1, NETO2, NELL1, GPX3, IGFBP5, TMT1A, ELOVL6, ZBTB20,
KCNS3, SLC37A4, TMX4, HELLS, ABCA5, PLD3, IMPA2, GALNT11, NAPA, PCCA, PRKCB, GFOD3P, EEF1A2, CCNF, TXNIP, OBSL1, REG1A, DPT, PPL, NINL, CDK13, SPOCK1, BASP1, TM9SF3, LSM5,
GSDME, RPL10, ECHDC2, PLK1, G6PD, AOC3, VARS1, SLC25A11, AKR7A3, APMAP, LEPR, PCP4, PRC1, NME3, PPP3CA, RUFY3, PRPF40A, C1orf115, SORBS1, PNKP, FLRT3, PLN, PRMT1, GSAP, ZFP36L1,
EMP2, AGTR1, HIPK1, CIT, TAF15, RERE, LCP1, LTBP2, SLC16A7, P4HTM, SPAG16, SETBP1, PCGF2, VPS13A, FGF13, HOPX, SOX11, PDGFC, SEMA4C, PRKAR1A, SLIT2, ADIPOQ, NUCKS1, NDN, MT1M,
EIF1AY, PRKACB, MLPH, BCHE, LPGAT1, INTS6, ANPEP, NR2F2, AKAP7, CES1, TOP2B, TFF3, GTSE1, KIF20A, AMD1, GLOD4, FGL1, NKX2-2, C7, PIEZO1, C2CD5, GOLGA8A, STAG2, MYBL1, CADPS2,
PENK, IL7R, GABBR1, LPCAT1, C6, TRAPPC3, NVL, NAA15, RTN1, TSPAN13, PTGER3, BRCA1, OSBPL8, CYP2E1, GPNMB, SEZ6L2, DGKZ, SPCS3, ATP6V0A1, PDPK1, FOXM1, ESRP2, NMU, SUV39H1, TARDBP,
MTCL1, MCOLN1, CYP51A1, ARL6IP1, MRPL12, DNM1, CD320, ITGA7, FABP4, SDF4, SLC6A8, CYP3A4, MMP9, PHTF2, SPINK1, NPTX1, CNNM3, TRHDE, HMGN5, AKT1, MORC2, PPP1R7, SFTPA2, PLBD1, NTS,
ZNF587, MAP3K5, FLNA, NUP58, APOD, ATP1A1, MPHOSPH9, STK39, VKORC1, RAD23B, AKR1B1, RACGAP1, ARID4A, GBA1LP, LDOC1, SRRM1, SLC7A8, CTSH, SMARCA4, YTHDF2, PTPN13, CEP350, ATG4B, RELN
